TRPM7 DEFECTIVEMUTANT HUMAN GSE23102 SAMPLE 2037
Homo sapiens, KEA3, kinase perturbations GEO library

Content: genes that change after a single kinase is perturbed (GEO study)

Genes (241):
ACLY, ACTB, ACTG1, ADAMTS1, ALAS1, ANXA1, ANXA2, APOBEC3B, ASCC1, ASNS, ASS1, ATF3, ATF4, ATIC, ATP1B1, ATP5MK, ATP5PF, ATP6AP1, BASP1, BEX3, BLVRB, BRD2, BTG3, BZW1, C12orf57,
C15orf61, CA2, CBR1, CCNH, CD55, CD63, CDK16, CEBPG, CEP55, CETN3, CHCHD2, CKB, CLIC1, CLU, COLEC12, CPE, CRYZ, CSNK2B, CTDNEP1, CTH, CTNNAL1, CTSL, CYSTM1, DBNDD2, DDIT4,
DNAJC1, DONSON, DR1, DYNC1I2, EEF1A1, EEF1A2, EEF1B2, EEF1G, EEF2, EID2, EIF1, EIF2B2, EIF2S2, EIF3D, EIF4EBP1, EIF4H, EIF5, EMG1, EMP3, ENPP2, EPCAM, ERP29, FAM50A, FHL1, FTH1,
FTL, FUNDC1, GABARAP, GADD45A, GAPDH, GARS1, GDI1, GLRX2, GNAS, GNPAT, GTF3C6, H1-0, H1-10, H2AC19, H2AZ1, HES4, HK1, HLA-B, HLA-C, HMGA1, HMOX1, HSPA1A, HSPA1B, HSPB1, IDI1,
IGFBP2, INPP1, INSIG1, INTS13, JUN, JUND, KPNA2, KRT18, LARP6, LOC100129361, LSM6, LTA4H, MAD2L2, MARCKSL1, MELK, MID1IP1, MLLT11, MORF4, MORF4L1, MRPL33, MRPL53, MT-CO1, MT-ND2, MTHFD2, MYL6B,
NAA20, NACA, NBPF10, NBPF14, NBPF15, NDUFB1, NELFE, NOC3L, NOP10, NTMT1, OAZ1, OSBPL9, PCGF6, PDLIM1, PEDS1-UBE2V1, PGM1, PIGW, PKD1P1, PLD3, POLR1D, PPIA, PRDX5, PSAT1, PSMB5, PSMD3,
PTENP1, RAB5IF, RABAC1, RACK1, RAD23A, RAN, RBBP7, RBM42, RCN2, RHOU, RNASEK, RPA3, RPL10A, RPL12, RPL13AP6, RPL19, RPL22L1, RPL23A, RPL23AP7, RPL24, RPL3, RPL30, RPL35, RPL36, RPL37A,
RPL41, RPL5, RPLP1, RPS13, RPS15, RPS16, RPS17, RPS19, RPS2, RPS24, RPS26, RPS4X, RPS6, RPS8, RTRAF, S100A10, SARS1, SEC13, SELENOW, SEPHS2, SERBP1, SF3B5, SH3GLB1, SHMT2, SLC25A3,
SLC25A5, SLC3A2, SNHG15, SNHG17, SNHG6, SPC25, SPPL2A, SRP14, SRSF9, STUB1, SYAP1, TAF7, TAGLN2, TBCA, TCEAL3, TIMP1, TIPIN, TMA7, TNFRSF12A, TPT1, TRAPPC1, TRIB3, TRMT112, TUBA1A, TUBA1B,
TUBA1C, TUBB4B, TUBB6, TUBG1, UBE2E1, UBE2S, UCHL1, UCK2, UCP2, UFC1, VIM, WAC, WASH3P, YARS1, ZFAS1, ZNF711
